Organism: Homo sapiens
Source: Harmonizome dataset CM4AI KOLF21J CRISPRi Gene Perturbation Atlas
Set type: gene perturbation
Association: gene-gene perturbation associations by differential expression of gene A following perturbation of gene B
Measurement: gene expression by RNA-seq

Increased expression (214):
GRIN3A, SMIM41, SLC7A4, PCDH8, LY96, CIITA, SMIM23, SPATA25, SEC14L1, ALOXE3, SLC28A2, SOX18, CD22, FABP12, MATCAP2, CPLX4, PPP1R27, GALR3, H3C13, SGCG, KMO, ACSM4, NTRK2, TNFRSF6B, DNMT3L,
TMPRSS11A, PRICKLE4, FAM90A26, P2RY6, SLC46A2, CFHR1, IZUMO3, SLC26A4, MS4A4A, NAPSA, SOX1, FABP1, HES7, AVP, ACOT12, TMCO5A, C8orf74, PCGF2, PSCA, CLEC19A, USP50, SFTPB, C11orf87, MYOM3, TAL1,
ADH1C, UCN3, SSMEM1, OR2AG1, HES3, CPLX3, LOC124906892, GBP6, PNLIPRP1, MGAT4D, ZNF221, STMN4, ASB11, FMO3, TAF9B, WNT16, SPATS1, SEPTIN2, TMEM271, SPMIP10, H2BK1, CFAP97D2, SMIM31, MUCL3, TEX55,
CCDC190, PLAAT2, CCN5, RASD1, UGT2B4, CDKN2A, KLRF1, AWAT2, OVOL3, DMBX1, UROC1, GOLGA6L4, SCN10A, VSX2, SASH3, VCX3B, PTH, GATA3, CLEC6A, MLANA, ZG16B, CNTN6, DLK1, IL16, WNT9B,
FGFBP1, TNFRSF17, RPEL1, GOLGA8T, PRR32, KRTAP5-11, ITGB7, ITGB2, CD200R1, RPL7A, HIGD2B, CMTM5, IL12A, ZNF677, TRIM29, LPAR5, LHX3, FADS6, GH2, MOS, NPAS4, LRRC18, EBLN1, HELT, PLA2G5,
TEKT5, IL19, NUPR1, HCLS1, ENTPD8, FAM209A, IRGM, P2RX2, TRADD, NOX1, SPATA9, HSPA1L, FATE1, EHF, GPR12, PATE2, MYL3, LAMB4, PRSS37, MNX1, KCNA7, CD226, OR14A2, GGN, RP1,
CD34, C10orf105, STEAP4, ZNF804B, TLDC2, IL23R, SMCO1, CTRB2, EFR3B, CHTF8, ATP6V1C2, ST18, WFDC10A, LGALS14, HMGB4, PRAP1, ZBED6, LAMP5, ITPKA, RHAG, AQP1, RTN4RL1, LDLRAD1, EFCAB12, SNRPD3,
SYTL4, KCNH3, VASP, ZNF671, C3orf70, SNAP47, KCNAB3, RPL6, RPL41, SCARF1, FLT3LG, KLHL10, CUL7, PNRC1, TMEM106C, ZBED4, PRDX5, SRP54, GNA12, MPZL3, KBTBD6, ACBD7, MCM7, SUCLG1, CDC45,
SOHLH2, REEP6, CTNND2, MRPL54, ISOC2, TASOR2, ARHGEF6, NFX1, SHCBP1, USF2, TEKT3, TOMM40, DGUOK, ATP8B2

Decreased expression (79):
GABRE, TMEM171, ALDH5A1, MKRN1, MGRN1, STK17B, CASS4, TBC1D23, IQCE, GPNMB, GSTM2, PEX14, GPRASP1, PLXNB1, PTGER3, C11orf98, SNAPC5, KCNJ3, SKIL, LYRM7, PPP1R42, PIEZO2, PITPNM1, ATXN7L1, GATA4,
SMIM45, GLYATL1B, P2RY8, CPLANE2, MYO1G, LOC122539214, GJA4, SLC2A9, APOBEC3G, MYZAP, TMEM229A, COL7A1, SPINK1, REP15, LONRF2, MYO16, ZNF835, CCDC152, CXCR5, UPK1A, HUS1B, NRIP2, P2RX3, UTS2R, CDH22,
WWOX, CNR2, DES, RUFY4, CFAP53, MXRA5, HLA-DRB1, TAS2R20, PPARG, LSM3, SIPA1L1, TCF15, WDR72, KCNRG, PTPRD, GREM2, ZNF165, ZC3H12B, LTB4R, SERTAD4, AKAP5, OR2H2, DRP2, LIFR, RNASEH1,
KMT2A, PDZRN3, GYS1, SCD5

Set: XPC
xeroderma pigmentosum, complementation group C. This gene encodes a component of the nucleotide excision repair (NER) pathway. There are multiple components involved in the NER pathway, including Xeroderma pigmentosum (XP) A-G and V, Cockayne syndrome (CS) A and B, and trichothiodystrophy (TTD) group A, etc. This component, XPC, plays an important role in the early steps of global genome NER, especially in damage recognition, open complex formation, and repair protein complex formation. Mutations in this gene or some other NER components result in Xeroderma pigmentosum, a rare autosomal recessive disorder characterized by increased sensitivity to sunlight with the development of carcinomas at an early age. Alternatively spliced transcript variants have been found for this gene. [provided by RefSeq, Mar 2009] (NCBI Entrez Gene Database, 7508)
